BRD-A96007399
Homo sapiens, Harmonizome dataset LINCS L1000 CMAP Chemical Perturbation Consensus Signatures

Set type: small molecule perturbation
Association: gene-small molecule associations by differential expression of gene following small molecule perturbation
Measurement: gene expression by L1000 assay

Increased expression (203):
SERTAD3, DPT, FBLN1, NUDCD3, PKP4, ENTPD3, LAPTM4B, LAGE3, HOXA1, CISD1, ELF3, NIT2, PDLIM1, ANKRD40, C11orf68, GPR171, PPM1H, STK32B, CHRDL1, GSTM5, FZD10, ANXA11, PTGIS, GMPS, PRAME,
CSN2, SGCD, STX18, CABYR, SLC35F5, SNAPC5, SEMA4C, PPIH, DNASE1L1, MPPE1, RFX3, MAF, CFH, TBC1D5, UTP11, VPS41, HARS2, VEGFD, DLX5, KRT4, GPN2, EPCAM, MTMR1, NABP1, WFDC2,
NCBP3, RNF32, BICC1, GZMB, MFAP4, LGALS14, HOXA2, ZIC1, FGD1, RIPK1, MCUR1, GAD1, TSKU, FBXO7, IL5RA, CSTPP1, TMEM109, DPH2, GSTO1, PRRX2, NPY5R, EPHX1, CYTL1, OLFML3, AIMP2,
CYP1B1, HOMER1, SCGB1A1, FBLN5, TGFBRAP1, CSN1S1, ADAMTS2, LEPR, KIR2DS4, ZNF592, E2F3, DYNC1LI1, ICA1, DCLRE1A, CACNA1G, NOP14, PARD6B, IL1R1, TCEAL4, SKIC2, ECM2, CFD, IL16, USP46, SEPTIN11,
PPP4R1, NYNRIN, ACSL5, KCND1, GABRP, MME, HS3ST1, ITGBL1, PIR, UBXN1, MDK, LAMC2, CD38, TRAPPC6A, SOD3, THYN1, PLEKHF1, DDHD2, OLFML1, STAMBP, GATA1, MITF, CHN1, RNASE1, HPS4,
SMAD2, CA8, FBXW4, PCOLCE, CCT6A, UPK1B, SETBP1, SIX2, METTL13, FRG1, PRSS21, GNG11, IFT25, FGF20, AQP1, CH25H, FBXO22, RNF125, GABRG3, MYOZ1, PAAF1, GOT2, NAAA, UBL4A, PRKCQ,
DIMT1, DYNLRB1, ANO2, NME5, WWP2, STX6, HTT, ZNF587, ATP6V0E1, MIOS, STAT4, DKK4, SSH3, GNPDA1, CTF1, PSTPIP2, HMCES, BIN1, ACVR1, PSMA2, GAGE1, RABGGTA, DLX6, FAM149A, GABRA3,
MYH2, RASL11B, ACKR1, SMARCD1, ISLR, XCL1, IDH3G, B4GALT5, SLC20A1, PIGZ, MEOX1, LY75, WNT11, NBAS, LIFR, MRTFB, NUP93, DYRK2, MARCHF1, PORCN, CKMT2, GMPR, SAMM50, PRKX, ZNF839,
KLRD1, FAM107A, UTP14A

Decreased expression (162):
GSTZ1 ARHGDIB CYP21A2 KLHL4 ATOH1 CYP11B1 ARMC7 MEG3 VIP PGF LIPG TACR2 FABP2 FABP7 ACYP1 JOSD1 TBC1D8B RGS5 SLC8B1 SHFL EFNB1 FXYD2 NXPE4 DOCK4 TTYH1
NUDT15 TNRC6B LGALS4 HSP90AA1 LIMD1 SCAI CD44 CSDC2 BAIAP3 CBX4 ZFR SYPL1 CEBPA NDRG4 SNHG14 NEFM CNTRL GREM1 MAB21L2 NUMB TIMM44 ZNF146 CDKL3 CSF1R ANGPT2
MTMR11 NRXN1 MUC2 ESM1 SLC23A2 CLCA1 LONP1 HSD3B2 COPE FAM163A ATF4 AKR1A1 CALML5 TNNT2 MYO15A SRPK3 IRF8 CDX1 NPDC1 HAPLN1 POLG GAP43 PPARA NAP1L3 PCBP3
UCN EPHB4 ISG20L2 ZNF85 ITPR2 COL4A1 MAP3K13 PLPPR2 SH3BP2 IFITM3 IFRD2 GRB2 NR1H4 EFNA3 TOGARAM1 CAAP1 APOC2 CENPE TRPV6 BEST2 AGPAT5 CHORDC1 SP100 LSM14B NPTX2
TMED9 DDX49 CD164 MARCHF3 MOGAT2 KCNN3 RNF128 QTRT1 LAT2 ATXN7L3B PIN1 MC5R CRCP PPCDC RADX ALLC FRY RHBDF2 TMEM135 GSTA4 KLK15 NUDT11 FLT1 CENPBD2P SIX6
TH MUC3A CORO7 EDEM1 TGM4 PCSK2 CHP2 SGSM3 TAB1 DZANK1 GABRD RBM39 AHSA1 TNFRSF11A MICAL1 ADTRP LILRB4 ZNF277 NCKAP1L RPGR TUBBP5 NOTCH1 IVD PIEZO1 TCEAL9
ATF7IP H1-0 PLVAP FNDC3A SNRPF RBCK1 RAB5C ABCD4 SPINK4 CHST8 PPIB INSIG2
